BC-81-LO06_0.01uM
Homo sapiens, Harmonizome dataset NIBR DRUG-seq U2OS MoA Box Gene Expression Profiles

Dose=0.01uM, 4-(1H-1,2,3-Triazol-1-YL)benzaldehyde (Novartis, 10844943)

Link: https://pubchem.ncbi.nlm.nih.gov/compound/10844943
Set type: drug perturbation
Association: gene-drug perturbation associations by differential expression of gene following drug perturbation
Measurement: gene expression by RNA-seq

Increased expression (8):
- UBC (ubiquitin C)
- LGALS1 (galectin 1)
- C12orf57 (chromosome 12 open reading frame 57)
- RPL35 (ribosomal protein L35)
- SLC6A3 (solute carrier family 6 member 3)
- COX5B (cytochrome c oxidase subunit 5B)
- NDUFA11 (NADH:ubiquinone oxidoreductase subunit A11)
- TMEM258 (transmembrane protein 258)
